Organism: Mus musculus
Source: Enrichr library Gene Perturbations from GEO
Set type: genes differentially expressed after knockdown, knockout, mutation or overexpression of the named gene
Resource: http://www.ncbi.nlm.nih.gov/geo/

Up-regulated or higher (280):
1700034H15Rik 1700041B01Rik 1700063A18Rik 1700109G14Rik 2300010F08Rik 2310002L09Rik 2510010E17Rik 4921534A09Rik 4930402D18Rik 4930445E18Rik 4930583I09Rik 4933405D12Rik 4933411G06Rik 4933413I22Rik 4933434C23Rik 4933436I01Rik 5430401H09Rik 8030423F21Rik 8430406P12Rik 9030405F24Rik 9130227L01Rik 9330159N05Rik 9530097N15Rik A230107O07Rik A330032B11Rik
A530064D06RIK A930001A20Rik Abcb1a Abcc9 Abra Acta1 Actn2 Actn3 Adamts19 Alas2 Alox15 Alpk3 Angptl1 Apol9a Arl13a Art1 Atp2a1 Atp2b2 B4galnt3 BC002189 Bhlhe22 Bmp2 C030006F08Rik C1qtnf2 C1qtnf3
Cacna1f Cacng1 Calcb Camkv Casq1 Cavin4 Ccdc110 Ccl8 Ceacam12 Cebpd Ces3b Chil3 Chrna9 Ckmt2 Clca2 Cldn22 Clec4a3 Cmya5 Cnga3 Col6a5 Cpa3 Cttnbp2 Ctxn3 Cxcl10 Cxcl13
Cxcr6 Cyp2e1 Cyp4a14 CYPT9 Dnajb3 Drd1 Dsc3 Dsg3 Dyrk4 E130202H07Rik Eef1a2 Epyc Ermn Fam180a Fam181b Fam227b Fbxo39 Fcer2a Fcna Fcrl5 Fcrl6 Fer1l4 Fgd5 Foxg1 Frzb
Fxyd7 Gabrr2 Gm10266 Gm10700 Gm15708 Gm17767 Gm3805 Gm5086 Gm6639 Gm8179 Gm9887 Gna14 Gpr171 Gpr27 Gpr45 Gprin1 Gucy1b1 Gzma Gzmc Hjv Hmgcll1 Hnmt Hs3st3a1 Hsfy2 Hspb3
Ifi27l2a Ifi27l2b Ifi47 Il17c Il18r1 Il1a Ina Itgbl1 Jsrp1 Kcna5 Kcne5 Kcnj10 Kcnj12 Kcnj15 Kcnk9 Kcns1 Kcnv1 Klhl41 Klra9 Klrb1b Krtap15-1 Krtap3-3 Lao1 Lipc LOC100502592
LOC100503831 LOC102633540 LOC102635575 Lrrc2 Lrrc55 Lrrtm3 Lrtm1 Lypd8l Lyz1 Lyz2 Mageh1 Mal Mgl2 Mir124a-1hg Mks1 Mlph Mrc1 Mrgprb2 Ms4a6b Ms4a6d Mss51 Mtmr7 Mybpc1 Mybph Myh2
Myl1 Mylk4 Myot Myoz1 Myzap Nap1l5 Ncr1 Nkd2 Nlrp5 Npy6r Nxpe5 Oas1a Oas1f Olah Olr1 Opcml Or10d5j Or11h4 Or13c25 Or2h2c Or4d6 Or4e1 Or56a3 Or5d39 Or5w1b
Or6z3 Or7e178 Or8b47 Or8k3b Or9a2 P2ry12 P2ry13 Pabpc6 Pbp2 Pcdh20 Pdzd2 Pgam2 Pgk2 Pira2 Plac8 Pln Ccn3 Pmaip1 Ppp1r3a Prdm8 Prg4 Prkcq Prr23a3 Cap1 Pvalb
Pygm Rbm45 Rel Rgs6 Rgsl1 Rpl3l Rragb Rspo3 Rtp4 Sack1b Shisa2 Skint3 Slc5a8 Slc6a14 Slc9a7 Smim48 Sowaha Sowahb Sox10 Sox5os3 Spdef Speer1m Spmip3 Sprr2f Srst
Steap4 Sucnr1 Thbs4 Timd4 Tmem132c Tmem215 Tnfaip8l3 Tnnt3 Tox3 Trdn Trim63 Trpc3 Trpc6 Txlnb Ucma Ugt2b5 Uox Usmg2 Vmn1r184 Vmn1r52 Vmn1r83 Vnn1 Vwa3b Wnt2 Wnt8a
Xcl1 Xirp2 Zfp454 Zfp641 Zfp874a

Down-regulated or lower (320):
1700008H02Rik 1700013H16Rik 1700028K03Rik 1700034E13Rik 1700047E10Rik 1700065O20Rik 1700110I01Rik 1810010K12Rik 3110049I03Rik 4833431D13Rik 4921508D12Rik 4921539E11Rik 4930401C15Rik 4930422N03Rik 4930430J02Rik 4930433N12Rik 4930437M23Rik 4930467D21Rik 4930509J09Rik 4930529I22Rik 4930532M18Rik 4930562F07Rik 4930595D18Rik 4932429P19Rik 4933432I03Rik
4933435N07Rik 4933436I20Rik 5033421B08Rik 5330437M03Rik 5730419F03Rik 5830434F19Rik 8030453O22Rik 8430431K14Rik 9030607J07Rik 9330154F10Rik 9330155M09Rik 9430022A07Rik 9430087N24Rik 9530019H20Rik 9630041I06Rik 9830144P21Rik A130009I22Rik A130042O14RIK A1bg A230106O10Rik A330041J22Rik A430036H03Rik A430072C10Rik A430110C17Rik A530088E08Rik
A730094K22Rik A930036M01Rik Abca13 Abcc2 Acot6 Acsm5 Adad2 Adgrb3 Adgrl4 Ahsg Aim2 Akr1b7 Akr1b8 Ambp Anxa2r1 Anxa3 Asic2 Atp10b Atp9b B230220N19Rik Baat BC022713 BC030500 BC061237 BC065403
BC089597 BC100530 Bcl2l10 Bricd5 Brinp3 C030007I01Rik C030040A22Rik C030041B07Rik C130023O10Rik C130024J02Rik C130083M11Rik C230014O12Rik C230066G23Rik C230086J09Rik Ca2 Caps2 Carmil3 Cbr3 Ccdc60 Ccdc7b Cdc123 Cenpc1 Ces1f Ces1g Chrdl2
Chrm2 Chrna2 Cimip2a Cldn11 Cldn16 Cldn8 Clec12a Coq3 Cox7b2 Cpa1 Cts8 Cxcl3 Cyp2ab1 Cyp3a25 Cypt3 D030028M11Rik D030074K08Rik D430004P15Rik D530015H24Rik Defb12 Defb40 Dmrt2 Dnah7b Dpysl4 Drc11l
E030003N13Rik Elovl4 Epha10 Esd F630048H11Rik F830014O18Rik Fancd2os Fbxo24 Fbxw18 Fbxw24 Fbxw26 Fgg Fsbp G6pc2 Gclc Gcsam Gkn2 Gm10034 Gm13238 Gm13629 Gm14461 Gm2011 Gm2518 Gm4349 Gm5108
Gm5114 Gm5591 Gm6209 Gm8096 Gm8630 Gpr12 Gsta3 Gstm1 Gstm3 Gstp1 H2-M10.1 H60c Hamp Hormad2 Hoxb5 Ifit1bl2 Ifnb1 Iqsec3 Kcnf1 Kcnk2 Kcnv2 Klhl14 Klhl4 Klk1b11 Klra12
Klra7 Kng1 Krtap14 Lcn4 Lgals12 Lhfpl3 Lhx1os Lmntd1 LOC102631513 LOC102635786 LOC102637430 LOC102638980 LOC545466 LOC628062 Lrrc34 Lyzl1 Mab21l3 Man2c1os Mcc Mcmdc2 Mcpt9 Mff Mgst1 Mia2 Mir124-2hg
Mir9-2hg Mmp12 Mroh9 Myl10 Myt1l Nat1 Nfe2l2 Nlrp4e Nobox Nol4 Nqo1 Nrg3 Nuf2 Nxph2 Odaph Or12e8 Or1e33 Or1o4 Or2d4 Or2n1e Or2w4 Or4c122 Or4f61 Or4p7 Or51ac3
Or52s19 Or5ap2 Or5b108 Or5d16 Or5d40 Or5d47 Or5p1 Or5p66 Or5w20 Or6c69 Or6f1 Or6n2 Or7e170 Or7g17 Or8a1b Or8g26 Or8j3 Or8k30 Or8w1 Oxtr Pate4 Pcdh10 Pebp4 Peg10 Phf8l
Phxr1 Pigbos1 Pip5k1b Pip5kl1 Piwil4 Pla2g10 Platr14 Pld5 Plg Pmp2 Pof1b Pou2af2 Pou3f4 Pparg Pramel39-ps Prr29 Ptgr1 Ptpn20 Rasgrf2 Dsc1 Resp18 Rhox13 Rnf182 Rslcan18 Serpina11
Serpina5 Shisal2b Sis Slc22a22 Slc24a1 Mup1 Slitrk5 Smcp Snx31 Sostdc1 Spaca1 Spata31d1e Spp2 Spry3 Sycp1-ps1 Tafa1 Ticam2 Timd7-ps Tinag Tmem132d Tmem232 Tmem45a2 Tmprss11e Tmprss4 Trap1a
Trim31 Tsx Ttc6 Usp17la Vinac1 Vmn1r148 Vmn1r189 Vmn1r214 Vmn1r233 Vmn1r26 Vmn2r107 Vmn2r43 Vsx1 Vxn Wfdc21 Xlr5c Ypel2 Zc3h11d Zfp804b Zswim2

Set: Nfe2l2 KO mouse GSE39629 sample 2196
Study: GSE39629
